# NRBP2 knockdown 96h HEPG2

Organism: Homo sapiens
Source: Enrichr library L1000 Kinase and GPCR Perturbations
Set type: genes differentially expressed after knockdown, knockout, mutation or overexpression of the named gene
Resource: https://clue.io/

Up-regulated or higher (300):
ZNF80, GRM5, EPHB1, CDH15, NPHP1, NUP107, POU6F2, PROZ, KLF13, NF1, HCRTR1, KRTAP2-4, TEFM, MLNR, ILF2, RPAIN, C22orf46P, TESPA1, EFCAB14, PLCD1, CPN2, DNM2, MYRF, ST3GAL4, MEP1A,
DROSHA, H2BC11, MAGOH2P, MRPL40, ADCYAP1R1, NEK7, MKNK1, TRAIP, CFAP68, SOD2, NRDC, POU3F2, ZBTB33, ECH1, CDY1, CHRNE, PLA2G2F, ESRRB, PIGB, GK, UBA5, NOX3, HOXB8, MYCN, EPCIP,
SMC6, ALX4, MIA2, LOC647070, GCM2, THRA, PQBP1, PDE6C, MAGIX, FASTKD3, SH3GL3, GPR6, CYP2R1, NUP188, SNF8, UBA1, ITIH4, NBR2, DECR1, MYO1F, DNAAF11, PLP1, BPHL, INSL6, ZNF81,
PTH, GSC2, RBM10, MGC13053, HRH4, PSMC3IP, ZWILCH, IMPG1, ZNF154, HBE1, SMUG1, TAPT1, CFAP43, ALPK1, DKFZP547G183, YIF1A, HMGN5, TTTY2, DRD1, ODF2, CLCA3P, GTF2A2, TEX12, GPR85, ZNF267,
KIR2DL2, LOC100507164, ACTL7A, RNF19A, NOVA1, WDR43, TIGD6, PCDHGA11, LMAN2L, PSORS1C1, TMPRSS15, SLC50A1, GNPTAB, BPESC1, XCR1, MGC2889, MTMR7, RADX, LGALS13, FBXO11, ZNF440, CRB1, CTNNA1, ARHGAP25, LOC100272228,
OGT, CDKL3, RAD52, ZNF180, RARS1, SUV39H2, SPIN2A, DDR1-DT, GART, ALAS1, EFR3B, ZNF471, RNPS1, KIR3DL1, DMXL1, VENTXP1, GLRA3, ZNF355P, TEF, FAM182B, SPTLC3, TSPAN2, CCAR2, KRTAP9-9, GRIP1,
IFNA8, WRNIP1, DDX52, ICAM3, RHOT1, LOC1720, RPE65, NPVF, NKX3-2, PSG11, ARSD, BTC, DUX4L8, CHRM2, ENTPD1, IL23A, TBC1D31, EXOC6B, HSD17B3, SPICE1, ZMYM5, TAS2R3, CATR1, GRK4, RAD21L1,
XRCC4, DNAJC28, BTG4, RNASE1, RPL39L, TRPC5, SPACA1, SLC25A30, CCDC144A, ANKRD36BP2, AP4E1, UBXN2B, AKAP4, ELOA2, MYO3A, ATXN3, MSTN, IFNA7, IL6R, RARS2, H4C7, ZNF674, CFHR5, TRIP11, ZPR1P1,
WNT3, GRM3, PCDHA5, RAVER2, UBA6, POLDIP2, PSMB2, KIF16B, WIF1, LTF, GFRA1, PRKN, PDX1, TNNI3K, MGAM, OR7E87P, ZNF204P, PSG3, OR12D3, ARHGAP28, MAPK4, FBXO4, ZNF324B, ZNF711, ADGRL3,
SPIDR, PRKCQ, FAM224A, SSX7, ULK4, BOLA1, GPR17, LINC00588, DDX4, NDUFAF4, ADAM20, DCK, LINC00837, JMJD6, PYY, OMG, TBL1Y, HOXA4, MLLT1, RFPL3S, PRKACG, HOXA3, PAPOLB, CORT, ACOXL,
FRK, LCT, ICE2, FABP2, GNAQ, KCNH1, FBN2, OR7C1, ANP32E, PCDHA6, PRM1, WSCD2, PPIAL4A, PYCARD, IL12B, TUB, TUBA8, FNDC8, IFNA16, RNF32, TNFSF9, GUCY2C, SCN9A, EPM2A, TAF1,
CTAGE9, ATG2B, SLCO1C1, DNAJA3, PAXIP1, MRPS27, KNL1, SEPTIN6, KCNA6, OVOL2, ZNF7, TECTA, TSBP1, MCM10, HRK, TTC21B, CALCR, BPNT1, PTPRF, XRCC2, FMO6P, TRMT44, TMEM143, TACR1, ATG5

Down-regulated or lower (300):
AASDHPPT ABI2 ACTB ACTG1 ACTR1B ADAM19 ADAMTSL2 ADAP1 ADCY1 ADCY6 ADD2 ADGRE5 AFTPH AGBL5 AKAP10 ALDH7A1 ALOXE3 ANK1 ANKH ANXA11 ANXA7 APBB1 APOL1 ARHGEF11 ASB4
ATAT1 ATP2B4 ATP6V1E1 AVL9 BCAR3 BCL9 BICDL1 BIN3-IT1 BLK BMPR2 BRD3OS BTN2A3P C1orf56 C2CD5 CAMK2B CARD10 CCDC40 CCDC9 CD44 CDIPT CDK4 CDKN2A-AS1 CDV3 CEMIP2 CHIA
CHRD CHRNA4 CHRNA9 CLCN1 CLDN4 CLDN9 CNPPD1 CNTNAP2 COL13A1 COL4A5 COL7A1 COLGALT1 CRH CRTC1 CYP2A6 DAAM1 DBNDD1 DDX54 DGKG DHX8 DIDO1 DNAJB2 DPF3 DRG2 DSCAM
DTX3 DYNLL1 DYRK1A E2F5 EFR3A EIF4E2 ELAVL3 ELOVL1 EPN2 EXOC7 FAM182A FAM66D FAT1 FAXDC2 FOLR1 FRMD1 FXR2 FXYD7 GAL3ST1 GAPDH GCHFR GCNT1 GDAP1L1 GDF11 GFOD2
GIPR GIT1 GJC2 GLP1R GNAS GNS GPR35 GRIK1 GRIP2 GRK2 GRM1 GRM4 GSR GSTM1 GSTM2 GTF2F1 GUCY1B2 HAAO HDAC7 HDAC9 HSD17B1 HSPA8 HTR5A HTR7 IDH1
IDI2-AS1 IL22RA1 ILK INKA2 ISCU IST1 JAK3 KANSL3 KCNC4 KIF1C KIF5A KIF5C KLK14 KRT81 KRT84 KSR1 LAMP1 LAP3 LARGE1 LARP6 LASP1 LGALS13 LGALS2 LGALS3BP LIF
LIMD1 LIMK1 LIN7B LMO1 LMTK2 LRP1 LZTR1 MACF1 MAP3K12 MAP4K2 MBL1P MBNL1 MCF2L MIA2 MOSPD3 MPP2 MRPS16 MRPS34 MSX2 MUC5AC MVP MYL6 NAGPA NAP1L1 NBEAL2
NCKIPSD NDUFA9 NEUROD4 NIPSNAP1 NPLOC4 NR2F6 NUCB1 NUMA1 OASL OGG1 OR1A1 OR2H1 OR3A3 OSBPL10 OSBPL7 PAMR1 PATZ1 PAX5 PCDHGA9 PDE6H PFKFB4 PHLDB1 PIK3C2B PIK3CD PLCB2
PLCG1 PLXNA2 PPIA PPL PPM1F PPP2R5B PSPN PTPA PTPRA PTPRS PUM1 PVR PYGB QARS RABIF RAC1 RASAL1 RBM14 RBM17 REC8 RGS7 RHOBTB1 ROR1 RPL10L RPL12
RPN2 RPS3 RRAGA RTEL1 RUFY1 SBF1 SCAMP2 SCARB1 SEC24C SEMA4G SERGEF SF1 SFI1 SHMT1 SHPK SIDT2 SLC12A4 SLC12A9 SLC15A2 SLC16A7 SLC25A21 SLC26A1 SLC2A1 SLC35F6 SLC39A6
SLC6A7 SLURP1 SMG6 SMPD1 SNX6 SRGAP3 SRP54 SSTR5 ST6GALNAC2 STAT2 STOML1 STUB1 SULT4A1 SYNGR1 TAS2R14 TCL1B TEX10 TFG THOC5 TIMELESS TLCD3A TLE6 TMCO1 TOM1 TPRA1
TPT1 TSPAN9 TUBA1A TUBGCP4 TXNRD2 TYMS UBE2L6 UBE2N UBE3C UGGT1 URM1 USP19 USP8 UXS1 VASP VCL VENTX VPS13C VPS51 WNT8B ZFP64 ZNF3 ZNF358 ZNF771 ZSCAN2
